ALS2CL
Homo sapiens, CM4AI KOLF21J CRISPRi Gene Perturbation Atlas, Harmonizome

Up-regulated genes (258):
MYD88, SLC30A2, TEX29, TENT5D, LRRC73, ITGAD, ZNF473, CDKN2A, GPR75, TAF7L, CLDN34, TDRD1, CST1, CDK7, POP1, POTEI, ST13, P2RX1, RFK, EIF2AK3, FAM240A, RRAD, CFAP54, CRTAM, SPAM1,
LRRC72, PCDHGB5, AGBL1, RAD17, PRSS53, MYADML2, ZNF662, PTH1R, CHMP1A, KCNS1, CASQ2, CETP, PRSS22, TRAF2, FPR2, IGFL2, GSTT2B, TEKT5, SIGLEC15, COL19A1, QRFP, MTNR1B, WDR93, GAD1, MED8,
ADAMTSL2, RIPK3, ANXA1, CENPI, NELL1, IRAG2, HK3, PPP1R35, RSPH4A, CCDC27, CLEC5A, LAMB4, TBX3, KLHL1, RHCG, INCA1, ZNF843, PIGT, MEGF9, LMOD2, TMEM154, BTLA, TBX22, CYP4Z1, STAT4,
CYP27B1, CBX8, GPR101, PGLYRP4, CER1, STRC, LRRN4CL, HAS1, TCP11X2, VWA7, SPANXC, ZC2HC1B, ADAM12, DNAJC5G, IQGAP1, PLA2G2C, LINC02798, NTRK1, ADAM7, MAF, KCNA7, KLF2, BSND, DMRT3, BAAT,
LTF, ANKRD31, HEPACAM, RASL10A, IL1RAP, KLK11, ZFHX2, TSPO2, SELL, NLRP14, ZNF664-RFLNA, C2CD4B, FAM3D, WDR88, TMEM31, SOST, CSAG1, ERVV-2, GLT6D1, RSAD2, KIF12, LYZL1, CD22, SLC26A1, TBX4,
SLC6A20, TLDC2, APLNR, NANOS3, NFAM1, COL17A1, GAST, MLX, GUF1, TP53RK, CARD16, OR56A1, IHO1, HCN2, ADGRE3, PCDHB1, DOK7, LRP1B, ATOH8, ACSM4, CRB1, CFB, RTP2, CIMIP6, TNNI1,
TAF6L, TCN1, SLC22A14, GABRR2, TRIM55, RHEX, SPRN, SGCA, RAX, ANKS6, CAPN12, TAOK3, OXT, GFI1B, FAM86B2, NTRK2, CATSPERD, PLA2G12B, PABPC1L2A, WFDC9, DNAJB4, FNIP2, EEF2K, LCE5A, PODN,
PPP1R14C, USP14, GREM1, NR1I2, MAPKAP1, OR10A2, YTHDC2, RERGL, EBF3, FOXP3, CCDC163, PLVAP, LY6S, GPATCH11, PTPN22, TP63, UVRAG, S100A5, ITGB3, GPR63, FCMR, XKR9, FITM1, EDEM3, SLC22A8,
TGM7, CXorf58, HTR1D, SIGLEC5, HRH4, CPB2, WNT16, CHRNA6, ACO2, GSDMB, PKP1, GALK2, TRMT10A, PCDHGA4, F7, APBB1IP, DYNC2I1, ZNF493, HBZ, GOLGA6L9, FAM221B, SLC26A9, BRD1, ERMN, PARP14,
TPH1, TTLL9, GIPC3, CEP295NL, CNTF, IFT81, SLC30A1, ZNF723, GNRH2, TRPV3, KCNC2, VEGFD, AIFM2, PIH1D2, FHL5, NWD1, RNF138, CFAP61, AK6, SERINC1, CHRM4, B3GLCT, LHFPL3, MAGEB17, H3-7,
DDX3X, EGFL6, HSD11B1, FOXS1, VTCN1, NFATC2IP, ABLIM3, ANXA9
